Organism: Rattus norvegicus
Source: Enrichr library DrugMatrix
Set type: genes differentially expressed in rat or human cells and tissues after a compound
Resource: https://ntp.niehs.nih.gov/drugmatrix/

Up-regulated or higher (305):
Rpl39, Sdf2l1, Eif2s2, Gcgr, Amacr, Stap2, Glyatl2, Cyp2e1, Atp6v1f, Alas2, Ivns1abp, Pah, Popdc2, Tyrobp, Rnd2, Asns, Klkb1, Farsb, Col4a1, Tprg1l, Sec11a, Serpina11, Pfdn1, Ndufb11, Rpl10a,
Psmb10, Ak3, Cavin3, Adi1, A2m, Atp6ap2, Bzw1, Gclm, Serf2, Hp, Pemt, Gsr, Npc2, Dsp, Gars1, Acox2, Sub1, Sar1b, Sparc, C4bpb, Rps15, P4hb, Lrp1, Lars1, Cp,
Asgr2, Cd74, Adamtsl4, Slc2a2, Yipf5, Spp2, RGD1563521, Manf, Haao, Eif4a1, Decr1, C1qbp, Pnp, Rps6, Gda, Kansl2, Apcs, Plg, Tp53i13, Hacl1, Grpel1, Cyp17a1, Ttc1, Itih3, Slc10a1,
Rnf128, Vps29, Hmgcr, Tmem176a, Selenow, Usp2, Stt3b, Proc, Tacr1, Cyp4f6, Hprt1, Jade1, Cdo1, RGD1564906, Myh9, Stat2, Rack1, Clk4, Sult1e1, Acaa2, Cyp2c22, Galnt2, Mtarc2, Ldha, Sars1,
Gys2, Dhrs1, Kat2b, Abhd14b, Calm2, Mrpl17, Gstp1, Nherf1, Hadhb, Bsg, Acyp1, Ctsl, Uso1, C9, Retsat, Ddc, Immt, Isyna1, Ddx1, Macroh2a1, Psma1, Acadm, Ovca2, Pxmp4, Ssr2,
Atp6v1h, Slc22a7, Ube2b, Pccb, Gamt, Fcgrt, Hcfc1r1, Srm, Copb2, C1qa, Dio1, Vps25, Arf4, Cyb5a, Slc66a2, Mst1, Btf3, Fam98a, Ca5a, RGD1561181, Dpyd, Stradb, Cd63, Mpst, Pdlim1,
Cpt1a, Mpnd, Tmem205, Msrb1, Smim14, Pdk2, Ube2v2, Bri3, Cib1, Pnpla2, Nr0b2, Pecr, Akr1d1, Mat1a, Degs1, Jagn1, Use1, Mat2b, Pkp2, Ephx2, Rtl8a, Tst, Gadd45a, Cpn1, Gnpnat1,
Cops9, Serpina10, C4bpa, Rmnd5a, Ufsp2, Atp5mc2, Tns1, Slc37a4, Tmt1a, Eif4ebp1, HSD3B, Ctss, Acadl, Hadh, Cyp2c11, Serpina3c, Atp5pb, Baat, Scarb1, Sc5d, Rpl6, Tmed10, Psma6, Htra1, Apoa2,
Psme1, Tat, Hsd3b7, Xylb, Uba2, Cyp1a2, Shmt2, Rnf5, Ndel1, Pon1, Plbd2, Hspb8, Dohh, Pold4, Orm1, Dnaja2, Wdr12, Tmem97, Nupr1, Nptxr, Rnf181, Rab11a, Eif4e2, Nedd4, Tcp1,
Cox14, Msmo1, Psmd3, Apoa5, Eif3g, Ap2m1, Mrps24, Pole4, Fam3a, Ccl6, Pgam1, Iars1, Pttg1ip, Mbl1, Hspa5, Cyp7a1, Adh1c, Slc22a18, Eif2s1, Slc25a10, Lamtor1, Masp1, Tspan12, Ppp1cc, Akr7a3,
C1qc, Marchf6, Atp5f1d, Rps10, RGD1565157, Cideb, Slc25a33, Rpl23, Aspg, Rheb, RT1-Da, Rpl10, Eif2b4, Mogs, Gjb1, Sec23b, Itpa, Trap1, Tmem14c, Slc3a2, Apoe, Acadvl, Mdh2, Glmp, Urah,
Nipsnap1, Fmo1, Rbp1, Pigu, Wbp2, Nsdhl, Polg2, Ciapin1, Srsf11, Stat3, Urod, Serpina3n, Sephs2, F5, G0s2, Slc6a13, Alad, Hsd17b2, Fmo5, Inhbe, Cxxc5, Serping1, Nr1i2, Stmp1, Cldn3,
Chac1, Ppif, Ldhal1, Apoa1, C1qb

Down-regulated or lower (295):
Aadat, Abat, Abcb11, Abcc6, Acat1, Acly, Acp2, Acsl1, Acsl4, Adh4, Adhfe1, Adipor2, Adora3, Adra2b, Adtrp, Auh, Agpat2, Ahcy, Aif1, Aifm1, Ak2, Akr1c14, Alb, Aldh6a1, Amfr,
Anapc11, Ang, Ankrd13c, Anp32a, Aox1, Arhgef19, As3mt, Asgr1, Asic3, Atp5f1a, Atp5f1c, Atp5mc3, Atp5mf, Avpr1a, Bach1, Bckdhb, Bkgd, Bmp1, C1s, C3, Ca3, Calm3, Cdc50a, Cdh1, Ceacam1,
Ces1c, Ces1e, Cfi, Chchd3, Chpt1, Churc1, Clpx, Clta, Cltc, Cmbl, Col18a1, Comt, Cops6, Cox7b, Crot, Cth, Cxcl12, Cyp2a2, Cyp2c6, Cyp3a18, Cyp3a23-3a1, Cyp51, Depp1, Dstn, Dus1l,
Ebpl, Eci3, Eef1b2, Ehhadh, Eif5, Enpp3, Etfb, Ethe1, Fabp1, Fabp7, Fads1, Fahd2a, Fam162a, Fbp1, Fbxw5, Fetub, Fgb, Fmc1, Fmo3, Fth1, Furin, G6pc1, Gbe1, Gc, Gck,
Gckr, Glul, Grhpr, Gsta2, Gstm1, Gsta3, Gstt3, H2az2, Hal, Hao2, Hhex, Hibadh, Hmga2, Hmgcs1, Hmgn1, Hnrnpm, Hrg, Hsd17b10, Hsd17b12, Hspb3, Idi1, Ifrd1, Insig2, Isca2, Itih4, Itm2c,
Ivd, Kank1, Katnbl1, Kcna2, Kctd6, Kmo, Kynu, Lamp1, Lamp2, Lcat, Lhfpl3, Lipc, LOC120101643, Ltap1, Lypla1, Macrod1, Man1a1, Map2k5, Mfsd2a, Mgat4b, Mgst1, Mif, Mpc1, Mpp1, Mrpl18,
Mrpl32, Mrpl41, Mrps28, Mrps35, Mxd4, Myd88, Naxd, Ndfip1, Ndufa3, Ndufb5, Ndufb7, Ndufs2, Ndufv2, Nfe2l2, Nfib, Nit1, Nlgn2, Nme2, Nr1h3, Nrep, Nt5e, Nudt4, Os9, Otc, Pacc1,
Park7, Pcca, Pck1, Pdia3, Peli1, Perp, Pex13, Pgap6, Pgrmc1, Phb2, Pigr, Pkdcc, Plau, Plpp3, Pmpca, Ppcs, Ppp1r3c, Ppp2cb, Ppp4r3a, Prdx1, Prelid1, Prph, Psmb3, Psmb4, Psmd2,
Pts, Pxmp2, Rab17, Rab5if, Rai14, Ran, Rarres2, Rbbp7, Rbm8a, Rcbtb2, Rfc1, Rida, Rnase4, Rnaset2, Rnf10, Rnf130, Rpl18, Rpl29, Rpl32, Rpl35a, Rps11, Rps17, Rps3a, Rps5, Rps8,
Rpsa, S100b, Sap18, Scp2, Sdc2, Sdhb, Sdhd, Selenof, Septin9, Serpina3m, Serpind1, Sigmar1, Slc16a1, Slc22a1, Slc38a4, Slc5a7, Slc6a18, Slc7a9, Slco2b1, Slpi, Smad5, Smap2, Smpdl3a, Son, Sqor,
Srd5a1, Srsf5, Ssr3, St3gal6, Stac3, Stard10, Stmn1, SULT1C1, Sult2a1, Sumo3, Tbca, Tfrc, Tgm2, Tgoln2, Tm9sf2, Tmbim6, Tmem135, Tmem150a, Tmem183a, Tollip, Tpsb2, Tpt1, Tram1, Tsc22d1, Tspan31,
Tubb4b, Txn1, Txnip, Ubqln1, Ugp2, Ugt2b15, Unc5a, Uqcrh, Vdac3, Vkorc1, Vmp1, Vps51, Vtn, Wbp1l, Wsb2, Ybx1, Zc3h15-ps3, Zfp36l1, Zfp638

Set: Citalopram-40 mg/kg in Corn Oil-Rat-Liver-0.25d
